Organism: Homo sapiens
Source: Harmonizome dataset LINCS L1000 CMAP Signatures of Differentially Expressed Genes for Small Molecules
Set type: small molecule perturbation
Association: gene-small molecule associations by differential expression of gene following small molecule perturbation
Measurement: gene expression by L1000 assay

Increased expression (56):
HSD17B11, COL1A1, TXNIP, QKI, MT1HL1, CEBPD, CYP1B1, STEAP1, CRIP2, EPS8, AMACR, EGR1, FN1, SERPINA3, AQP9, VAV3, PLCB1, PLAGL1, CAV1, MAN1A1, MT1F, ERBB3, ATP8A1, GAS1, APOD,
IGFBP5, ARID5B, PLTP, MMP3, HES1, GAS7, H2BC12, SFRP1, CCL20, TNFAIP6, IGFBP1, H2BC5, GPNMB, KLF9, LRRC17, FAS, MT1E, KLF4, MT1X, SOD2, FOLR1, WWTR1, TNFSF10, DEPP1, GLUL,
LBH, SLC5A6, PLD3, MT1H, 1060P11.3, CP

Decreased expression (45):
- C1orf116 (chromosome 1 open reading frame 116)
- MTCL1 (microtubule crosslinking factor 1)
- DUSP4 (dual specificity phosphatase 4)
- PHLDA2 (pleckstrin homology like domain family A member 2)
- SERPINB5 (serpin family B member 5)
- FCGBP (Fc gamma binding protein)
- LYZ (lysozyme)
- DIPK1A (divergent protein kinase domain 1A)
- TM4SF1 (transmembrane 4 L six family member 1)
- HSPA8 (heat shock protein family A (Hsp70) member 8)
- SLPI (secretory leukocyte peptidase inhibitor)
- PIK3C2B (phosphatidylinositol-4-phosphate 3-kinase catalytic subunit type 2 beta)
- HHEX (hematopoietically expressed homeobox)
- TRIB3 (tribbles pseudokinase 3)
- SNAP25 (synaptosome associated protein 25)
- S100P (S100 calcium binding protein P)
- HBEGF (heparin binding EGF like growth factor)
- MNDA (myeloid cell nuclear differentiation antigen)
- ZDHHC6 (zDHHC palmitoyltransferase 6)
- SRGN (serglycin)
- ID1 (inhibitor of DNA binding 1)
- PHLDA1 (pleckstrin homology like domain family A member 1)
- DNAJA1 (DnaJ heat shock protein family (Hsp40) member A1)
- CXCL8 (C-X-C motif chemokine ligand 8)
- JMJD6 (jumonji domain containing 6, arginine demethylase and lysine hydroxylase)
- CD24 (CD24 molecule)
- LIMCH1 (LIM and calponin homology domains 1)
- CEACAM6 (CEA cell adhesion molecule 6)
- SPP1 (secreted phosphoprotein 1)
- GPX2 (glutathione peroxidase 2)
- MAT2A (methionine adenosyltransferase 2A)
- LDLR (low density lipoprotein receptor)
- MAFF (MAF bZIP transcription factor F)
- CSF2RB (colony stimulating factor 2 receptor subunit beta)
- TPD52 (tumor protein D52)
- FOSL1 (FOS like 1, AP-1 transcription factor subunit)
- SRSF7 (serine and arginine rich splicing factor 7)
- CEACAM5 (CEA cell adhesion molecule 5)
- IER2 (immediate early response 2)
- CXCL1 (C-X-C motif chemokine ligand 1)
- PNP (purine nucleoside phosphorylase)
- HBB (hemoglobin subunit beta)
- GCNT3 (glucosaminyl (N-acetyl) transferase 3, mucin type)
- PLA2G4A (phospholipase A2 group IVA)
- DNAJB1 (DnaJ heat shock protein family (Hsp40) member B1)

Gene list: BRD-K02708799_GSK-1059615_BT20_3_h_1.11_um
